Organism: Homo sapiens
Source: CM4AI KOLF21J CRISPRi Gene Perturbation Atlas, Harmonizome

Up-regulated genes (223):
CDX4, GPR75, NTSR1, TSPAN32, CAPSL, ZNF726, ZNF331, SYNGR4, SLC2A5, BSPRY, PPT1, RGS8, ZNF831, CITED1, STK39, RS1, SPDYC, CFLAR, CELF3, TFIP11, FBXO9, MMS22L, PAGE4, ETV3L, TMIGD2,
DAND5, SNTN, LTF, UBE3C, ODAD1, DND1, ZPBP, METTL25, PCDHA1, TREH, CIMIP7, DMKN, TPSD1, ATP13A5, PSMD7, HLA-DOB, CX3CL1, OVGP1, CIMIP3, RBAK, KIF26B, BGN, ZNF724, KRT17, MRLN,
SAG, DOK7, CCL5, BHMT2, FPR2, TNMD, THPO, SEL1L2, ALDH3B1, PTGER2, ANXA2R, LEMD1, SYT15, ACTL10, TMC2, CHRD, ABCD2, CYP4B1, DRC5, LONRF1, ASTL, KIAA1755, RNF39, DMP1, LPO,
GOLGA8B, GPR22, SPEGNB, KLHL41, PLK5, GDPGP1, CCDC68, CPLX4, ABCG8, VN1R1, TM4SF1, CHADL, TMEM40, PKHD1L1, MUSTN1, PATE3, HCRTR2, SSTR1, TBC1D21, LYG1, TMPPE, LPA, C1orf105, DCAF12L2, FMO3,
TRIP13, CCR4, TSPYL6, HMGN4, MLN, IFIT2, IMPA2, IER5L, DBH, PGLYRP2, NRAP, UPK3B, NPIPA8, RAB6C, CLEC5A, TRIM73, BARHL2, CBX8, FBP1, TMEM276-ZFTRAF1, RSAD2, DRC12, CHRNA1, GALR3, EBI3,
KLRK1, NME5, GCKR, CD8A, OIT3, HTR5A, LGR4, KLHL33, SPAG8, LPAR5, CFAP276, PCP4L1, SHOX2, CCER2, PTPN22, OR6J1, HSD17B12, DKK1, GPR26, TAS2R42, CCDC83, TEX12, COL17A1, CLCA1, PAGE2,
PDZD9, CTRB1, SUGCT, STXBP2, ADCY4, GJA4, SCN3B, SACS, TM4SF20, RFPL2, OR13H1, NBPF3, SMIM38, NAA10, TAF1L, PNMA6F, DLX3, ITGB3, DBF4B, BSX, CLTC, WDR6, MAPK11, CABP7, TRIM31,
NANOS3, TAS2R60, A1CF, SVOP, TLE7, SQLE, NHLRC4, TMIGD3, CD33, PRKAG1, ERVFRD-1, TONSL, TROAP, SCGB1A1, SIGLEC15, CCDC166, UNC93A, SDHAF4, PCDHGB2, BOD1, HNF1A, HES3, TSPAN19, OSTN, SOX30,
PPIL4, TICAM1, RBP3, FAM228A, PGA5, TEX48, SP100, ACRBP, PAMR1, ASB12, H3-7, IL36R, MBLAC2, CST7, SPINK13, SECISBP2, NDUFS1, GABRR1, C19orf38, ERVW-1, GLO1, ETV7, TMEM132E

Silenced gene: RBM6
